Organism: Mus musculus
Source: Enrichr library RNAseq Automatic GEO Signatures Mouse
Set type: genes differentially expressed between conditions of a GEO RNA-seq study

Up-regulated or higher (250):
2900026A02Rik, 4930453N24Rik, Abcb1b, Abtb3, Acsbg1, Adamtsl4, Add3, Adgrb2, Adk, Adora2a, Ahnak, AIM1, Ampd1, Ano10, Anxa2, Aqp3, Arhgap18, Arhgap26, Arsb, Atg14, Atp1b3, Aven, B3gnt5, Bbc3, Bcap29,
Bin1, Bin2, Birc5, Ca12, Ccdc148, Ccdc180, Ccnb2, Cd101, Cd200, Cd320, Cd38, Cd5, Cd6, Cd7, Cd72, Cd79b, Cdc25b, Cdca5, Cdca7, Cdca7l, Cdk17, Cenpv, Chaf1a, Chn2, Cldn10,
Cobll1, Coro2a, Ctla2b, Ctsa, Ctsw, Cxcr3, Cxcr6, Cyb5r4, Cyth3, Dapl1, Depdc1b, Dnaaf5, Dpp4, Ecm1, Ehd1, Elovl6, Elovl7, Eml3, Endod1, Eomes, Ephx1, Etfbkmt, F12, F2rl1, Faah,
Fam174b, Fam234a, Fbxw8, Fgf13, Fgr, Fuca2, Fut7, Ggct, Glipr2, Gna15, Gnas, Golm1, Gpc1, Gpr137b, Gpr160, Gpr55, Gpr83, Gramd4, Gsap, Gsto1, Gucy1b1, Gvin1, Gvin2, H2-Q6, Hip1r,
Hopx, Hs3st3b1, Hvcn1, Dap, Icosl, Id2, Ifngr1, Igf2r, Igfbp4, Ighd, Ikzf3, Il10ra, Il18rap, Il2rb, Il7r, Itga7, Itgb1, Itih5, Izumo1r, Jaml, Kctd10, Kif22, Kit, Klhdc1, Klhdc2,
Klhl5, Lactb, Lad1, Lcn4, Lfng, Litaf, Ly6c2, Lysmd2, Malt1, Mfhas1, Mical1, Ms4a4c, Mtmr1, Myo1f, Myo7a, Nacc2, Ncf1, Ndrg1, Nefh, Niban1, Nkg7, Nmnat2, Nod1, Nrp2, Nsmf,
Nt5e, Nusap1, Olfml3, Osbpl5, Paqr4, Pclaf, Pctp, Pde2a, Pdlim7, Pear1, Ggt1, Pglyrp1, Pheta2, Pim2, Plac8, Plce1, Plcg2, Plcl2, Plekhg3, Plekho1, Plscr1, Pltp, Pmaip1, Pole2, Ppic,
Ppm1j, Prag1, Prg4, Prr13, Ptger2, Ptp4a3, Ptpn4, Tns1, Rab32, Racgap1, Rasgrp1, Rcn3, Reck, Rgs10, Rgs3, Rnf122, Rnf144a, Rom1, Rras2, Samhd1, Saxo6, Sbk1, Serpini1, Sfxn1, Sh3tc1,
Shisa2, Sidt1, Sike1, Slc25a53, Slc26a11, Slc9a7, Slpi, Smyd2, Sntb1, Sntb2, Snx4, Xdh, Sorl1, Spef2, Spice1, Add1, Steap3, Stmn1, Swap70, Syt6, Tacc2, Tbx21, Tfdp1, Tlr1, Tmem141,
Tmem243, Tnfrsf18, Tnfrsf25, Tnfrsf9, Tnfsf8, Top2a, Tpi1, Trbv17, Trpm1, Tspan4, Tubb3, Uap1l1, Ubash3b, Ube2q2, Uhrf1, Usp28, Vav2, Vim, Vipr1, Wdr95, Xcl1, Xrn2, Zcchc18, Zfp296, Zfp318

Down-regulated or lower (250):
Themis, Cd81, Slfn2, Prmt2ip, Ly6d, Ggt5, Gpm6b, Zfp846, Tspan3, Ltb, Rnasek, Lhfpl1, Fas, Arhgap10, Ass1, Tapt1, Selenop, Dynlt1b, Arhgap5, Sqor, Zp3r, Polg, Tbx19, Erich1, Zfp879,
Rpusd4, Trbv19, Papss2, Chrna9, Aldh3b1, Churc1, Armc7, Tmie, Spsb1, Pomgnt2, Socs3, Rrad, Mpp1, B3gnt9, AI467606, Rcbtb2, Trex1, Rhoh, Pcgf5, Cd8b1, Tiparp, Mgat1, Ighm, Ifitm10, Tab1,
Gprin3, Zfp931, Tmub1, Arhgap25, Clec12a, Tspyl4, Amigo2, Cyp2d22, Cacnb1, Trbv13-3, Gorasp1, Mettl9, Cep19, Zfp68, Tmem80, G0s2, Ramp1, Ctcf, Anapc11, Smc4, Tdrp, Lyst, Ca2, Trav7-5, Gprasp1,
Impdh1, H4c18, Msh6, Cd8a, Pdlim4, Abhd8, Pgghg, Rad9a, Cpm, Fbln2, Cd27, Pdk1, Pdxk, Akap12, Numb, Adamts14, Iigp1, Mettl8, Slc16a5, Acoxl, Zfp1, Art4, Eya2, Islr, Fam98c,
Tapbpl, Socs1, Lipa, Als2cl, Cripto, Igsf23, Kcnn4, Rgcc, Grap2, Trav14d-1, Kcnh3, Mif4gd, Tspan32, Nipa1, Fam240a, Gpr34, Klf13, Ddc, Actn2, Lat, Usp3, Zfp467, Tasp1, Hsdl1, Atp6ap2,
Tlr12, Gtf2b, Frmd4b, Grap, Ldhb, Osgin1, Antxr2, Arl5c, Acvrl1, Prdm1, Slc28a2, Uros, Ppm1h, Cbr1, Rab37, Trgc2, Hid1, Ifngr2, Ephb6, Scmh1, Fam241a, St8sia1, Kif23, Cdkn1c, Slc49a4,
Nucb2, Lca5, Cyb5a, Uvrag, Cyp2s1, Grm6, H2ac25, Iqcb1, Thy1, Clic4, Pcsk1, Dbp, Fth1, Avpi1, Atg4d, Gpd2, Ccr9, Abhd15, Dnajc30, Rabgap1l, Adgrg3, Med30, Igtp, H2aj, Dhrs13,
Cd200r1, Acaa2, Fam78a, Trdc, Myo5b, Traf4, Alkbh4, Pycr1, Ssbp2, Angptl2, Bag5, Dntt, Tbc1d4, Spats2l, Tubb2a, Trp53i11, Gtpbp2, Traf1, Slc28a2b, Tle2, Phf1, Itgae, Tmem154, Tesc, Lbp,
Gm14308, Fbxl12, Ppp1r3b, Cbx4, Iws1, Apbb1, Gzma, Anxa5, Pip4k2a, Itk, Lta, Dnaaf11, Ccdc107, Tspan14, Tdrkh, Hoxa7, Tnfrsf1a, Pvr, Znrf1, Tec, Trat1, Tdrd5, Bambi-ps1, Sgk3, Edem1,
Gtf2ird1, Trav14n-1, Npc2, Idh2, Stt3b, Pgs1, Dgka, Sit1, Tbxa2r, Sgms1, Abi3, Rnf167, Dmbt1, Rab11fip2, Zfp955b, Eif4e3, Carmil2, Slc6a19, Trp53i13, 9930012K11Rik, Zfp64, Hnrnpll, Emp3, Hdac7, Trbv20

Set: Potential Determined Level Subsets GSE125099 2
Study: GSE125099
